Set: GSK-269962
Species: Homo sapiens
Database: Enrichr library LINCS L1000 Chem Pert Consensus Sigs
Set type: genes differentially expressed after treatment with a drug or compound
Resource: https://maayanlab.cloud/sigcom-lincs/#/Download

Up-regulated or higher (247):
ACADVL KCNJ2 ESR1 CDC25B P4HTM GREM1 SALL2 ECM1 CDKN1A PCGF2 ST6GAL1 PPIB SLC38A10 VPS13C FEZ1 CXADR OAS1 MAGED2 SLC2A10 MSMB SERPINA3 KCNS3 TST GAA PTPRC
CERS2 GPRC5C ACVR1 MDK PPP1R3C QPRT IGFBP1 CHD1L ADH1B SLC35E2B SHROOM2 GATA3 TBC1D9B SCGB2A1 FGA ARMCX2 NINL TRIM8 COL4A5 CHGB DCN GRB7 FCGRT CTSK NETO2
SLC23A2 GSDMB DDX3Y SUPV3L1 MX2 FXYD3 PBLD C2CD2 ALDH5A1 SLC43A3 RAPGEF5 FGL1 SNX1 ECH1 SHMT2 GPNMB FST USP7 GSE1 CHN1 BST2 MOCOS FAH STEAP1 JADE2
SYT1 DNAJC12 MSRB2 AGRN SEMA5A MAGED1 ZIC1 TENT4A CUTA TPP1 AKR1C1 AGTR1 SPATA20 KRT19 HMGA1 SPON1 RBCK1 FABP4 NT5E CYBA SLC27A3 RFNG DTX4 PDGFRA CFB
JCHAIN ARNT2 AQP3 MMP2 OBSL1 RREB1 STAP2 NPY1R FGB IMPDH2 CRABP2 AKR1C2 ALCAM CDCP1 LRRC15 PAK3 MLPH PPOX DYNC2H1 PTN HOXB2 IRX5 PLXNB2 CYP4B1 KIAA0930
DDB2 MAGI2 DIP2C ANXA4 NAV2 CAMK2N1 TNFRSF21 SERPINF1 CD40 GSDME VKORC1 FTH1 ORAI3 RPIA DKK3 ZNF638 HPGD TPBG STAB1 RAB38 CPA3 SLC25A6 AADAC NUP85 PIP4K2A
INA FHOD3 IGFBP6 PFKL TOX3 IRS1 RPS6KA2 SEMA3C BTG1 CDC20 BEX1 SIK1 BASP1 GPX1 FBLN1 FRZB LGALS3BP RPS4Y1 RGCC TSPAN4 ZNF395 CXCL14 HGS AKR1C3 DNAJA3
OAS3 BEX4 SLC16A5 SH3BGRL CD52 LY6E TRIM22 TPD52 SPP1 RPL10 PCK2 LUM GDF15 CACNA2D2 ISG15 TSPYL5 TTC19 ITGB5 APOD PCCB KDM5D CCNB2 IFI44 TMEM158 A2M
WDR13 VEGFA IFI44L ERMP1 MX1 SPG21 MAN1C1 KAZN CPB1 HSD17B2 UGT2B15 SEMA4C TRIM14 ADO PLIN2 NELL2 TPSB2 DAXX PCLO PLA2G4A MAMLD1 RNF144A CELSR2 ADIRF PGLS
SEMA6A OAS2 SCUBE2 GPM6B SLCO4A1 STMN2 TIMP1 FGFR2 LAMA5 AHNAK2 SDC1 DOCK1 TBC1D8 CBS SLC67A1 TPSAB1 PAPSS1 CHST1 MBOAT7 ITPR3 NME4 MT1M

Down-regulated or lower (249):
ACSL3, ACTB, ACTC1, ACTG2, ADAM9, ADAMTS1, ADD3, ADGRE1, ADM, AK1, ALDH1A3, AMD1, ANXA3, AOC1, ARC, ARSJ, ATP6V1D, BAG2, BCAP29, BCAT1, BCL3, BGN, BUD31, CALB1, CALD1,
CAPN6, CAPZB, CASP7, CAV2, CCL2, CCN1, CCNC, CD2, CD3D, CD55, CD59, CDA, CDC42, CDC45, CDH18, CDH2, CEP55, CHI3L2, CLIC3, CNN1, CNN3, CNOT4, COQ8A, CPPED1, CRY1,
CRYAB, CSRP1, CSRP2, CST1, CTNNAL1, CTSZ, CXCL5, CXCL8, CYBB, CYP51A1, DAAM1, DACT1, DEPTOR, DES, DHCR7, DIO2, DLD, DLST, DMD, DNAJB4, DPEP1, DRC9, DRG1, DSC2, DSTN,
E2F2, EAPP, EDN1, EDN3, EFEMP1, EFNB2, EGF, EIF3E, EPHB2, F2R, F3, FABP7, FERMT2, FGFBP1, FGL2, FHL1, FILIP1L, FKBP14, FOXG1, FSD1, GATA6, GFPT2, GLIPR1, GNA11, GNAI3,
GNG10, GNLY, GNS, GPN3, GZMK, HIPK3, HMGCS1, HOPX, HP, HSP90AA1, HSPB8, IARS2, ICAM2, ID4, IDI1, IFRD2, IGFBP3, IGFBP5, IL18, IL32, IL6ST, INSIG1, IQGAP2, JMJD6, KCTD12,
KLF2, KLF7, KLHL7, KPNA4, KPNB1, LAMA4, LCN2, LDHB, LDLR, LEF1, LMCD1, LMO4, LRRFIP2, LYZ, MAGEA12, MAGEA6, MAGT1, MAP3K7CL, MATN2, MCAM, ME1, MED21, MEOX2, MGP, MICB,
MICU2, MMP9, MPPED2, MSMO1, MYBPC1, MYL9, NAT1, NEK2, NEK7, NPL, NPPB, NQO2, OAT, OAZ1, ODAM, OGFRL1, OLR1, OTULINL, P2RY13, P3H2, PALLD, PAWR, PDLIM3, PEG10, PITX1,
PLA2G2A, PLA2G2D, PLA2G5, PLBD1, PLN, PLOD2, PLS3, PNMA2, POLE3, PPP6C, PRF1, PRIM2, PRKAR2B, PTX3, RBM3, RCAN1, RELB, RGS4, RGS5, RHCG, RHOB, RIT1, RP2, RRAS, RRP15,
S100A10, SC5D, SCD, SELENOT, SELENOW, SERPINB5, SERPINE1, SERPINE2, SFRP1, SHCBP1, SLN, SMURF2, SNRPD2, SPTSSA, SQLE, SRP72, STAR, STK17A, STK38L, STUB1, SUCLA2, TAGLN, TAGLN2, TARP, TES,
TFRC, TGFB2, TGFBI, THBS1, TLR4, TMEM176A, TMEM38B, TNFRSF11B, TNFSF10, TNNC1, TPM4, TREM1, TSPAN5, TUBB2A, TUBB2B, TUBB6, TUFT1, UFD1, VCAM1, YIPF5, YWHAH, ZBTB18, ZDHHC6, ZNF528
